Set: ATF4
Species: Homo sapiens
Database: Harmonizome dataset CM4AI KOLF21J CRISPRi Gene Perturbation Atlas
Description: activating transcription factor 4. This gene encodes a transcription factor that was originally identified as a widely expressed mammalian DNA binding protein that could bind a tax-responsive enhancer element in the LTR of HTLV-1. The encoded protein was also isolated and characterized as the cAMP-response element binding protein 2 (CREB-2). The protein encoded by this gene belongs to a family of DNA-binding proteins that includes the AP-1 family of transcription factors, cAMP-response element binding proteins (CREBs) and CREB-like proteins. These transcription factors share a leucine zipper region that is involved in protein-protein interactions, located C-terminal to a stretch of basic amino acids that functions as a DNA binding domain. Two alternative transcripts encoding the same protein have been described. Two pseudogenes are located on the X chromosome at q28 in a region containing a large inverted duplication. [provided by RefSeq, Sep 2011] (NCBI Entrez Gene Database, 468)
Set type: gene perturbation
Association: gene-gene perturbation associations by differential expression of gene A following perturbation of gene B
Measurement: gene expression by RNA-seq

Increased expression (295):
CD96 UCP1 RPLP1 BATF MAP6 HTRA4 SAPCD1 OCM ITGB3 TNFSF13 SLC16A11 ITPKA ALB MAPK11 RPL41 MT1A CHRD LYG2 THTPA NR1I3 CXCR4 H2AC8 SLC2A7 LHX6 MUC22
HMX3 IL23R PCDHA5 HBZ OC90 OCSTAMP BSND SPATA31A6 UCKL1 IL22RA1 PAEP ENTHD1 MPL SLC26A4 MYBPHL SP6 PDE6C UCN TMC2 CDH5 MYO16 DRGX CHRNG OR52H1 CYP2E1
TRIM10 C6orf58 ARPP21 ADAMTSL2 RAPSN UBE2U SLC39A2 REN GYPB PBOV1 ADAD2 TAL2 PAX2 HBA1 SRFBP1 RAX PDYN SOX18 PGBDF HYAL4 TOMM20L CCNB3 TNFSF15 CCL5 SREBF2
PECAM1 SOX1 LOC107986837 H2AC13 CCDC198 CCN5 LORICRIN GUCY1A1 SLF1 DERPC STYXL2 GBP2 FIMP1 LOC124901872 TMPRSS7 CYLC1 MSANTD5 SMIM29 RNF227 EPCIP ERLN CCDC194 CFAP97D2 CTXND1 MINDY4B
H2BW2 TEX13C FAM236A CBY2 DEFB131B CATSPERZ MPIG6B SAG HSPA2 MYL10 MIB1 FAM178B EDAR CLDN9 RPS17 FOXD1 RS1 LOC390937 PRKAG3 NKX3-2 MS4A6E TSSK6 CFHR4 CXCL11 LRIT3
CACNA1S CMKLR1 LY6H F5 GATA5 LTF PCDHGC5 COX8C LRRC70 CLDN20 CCR8 PGC GZMM NHLRC1 SIX6 GPBAR1 TCEA3 PHLDA2 RETNLB PTGIR SMIM23 TIGD3 WFDC1 TAC3 CLEC4G
GABRR1 RPS27 MRLN ABCG8 SLA2 ZNF534 SUN3 PTGDR NTSR2 RUFY1 LSR HSPB9 SPRN PCDHGB5 PCDHGB2 MOS PCDHGA3 LMOD2 VWA3B AKR7A3 TMPPE CSF1R ORM1 SNRPD3 ERVV-1
RASA4 SERPINB5 LAMB4 CNGB1 SLC36A3 DDA1 PGR NR5A1 SEC14L3 HELT RGCC FMOD EGR2 LENEP TEAD4 ITGA10 MESP1 ARL13A PRSS38 KLK15 C2orf78 TMEM87B NLRP11 ASCL2 LPL
POPDC2 GNB1 ANGPTL5 MADCAM1 TGM1 BPIFC MS4A12 NPC1L1 OIT3 ABCA6 GPAT2 NWD2 SPAG8 RPP21 RPEL1 GRM2 NPR2 FCGR3B TTC36 LYZL1 LAT2 CD8A KCNH3 MAGEA12 ZBED6
SLC51B DUOXA1 TMPRSS12 AQP1 CYP2C19 CRY1 UBL3 SEC14L1 TRIM6 MPP1 ITSN2 BCAN PACSIN2 CENPN USO1 HOMEZ PIK3C3 ATG4C TC2N C1orf35 SAMD14 TRA2A PKM B3GALT5 QRICH2
ZNF311 ITGAE TIAM1 LINGO1 UBE3A RPS6KB1 CDK16 DCTN4 RREB1 IFT56 RPS18 FUT1 KCTD3 TTI2 DIABLO CAMKK2 LRRTM3 SRSF8 EXTL2 FRMD4B EHMT1 CAPRIN2 ACOX1 EMC7 NDUFB11
LGMN LPP CAPZB ZBBX CYP51A1 APEH MRPS25 GDF3 CSPG5 PARP4 MTIF2 EIF4E TMSB15B NHSL2 E2F1 MRPS5 AJUBA TGFBR2 JHY MAP1LC3B2

Decreased expression (144):
- AKAP6 (A-kinase anchoring protein 6)
- SLC7A1 (solute carrier family 7 member 1)
- TCF24 (transcription factor 24)
- SLC35D1 (solute carrier family 35 member D1)
- NPNT (nephronectin)
- RARRES2 (retinoic acid receptor responder 2)
- DNAH1 (dynein axonemal heavy chain 1)
- MBIP (MAP3K12 binding inhibitory protein 1)
- KCNQ1 (potassium voltage-gated channel subfamily Q member 1)
- ZC3H4 (zinc finger CCCH-type containing 4)
- SLC7A5 (solute carrier family 7 member 5)
- ENDOD1 (endonuclease domain containing 1)
- ARL11 (ARF like GTPase 11)
- OGFOD2 (2-oxoglutarate and iron dependent oxygenase domain containing 2)
- ZNF169 (zinc finger protein 169)
- DDX47 (DEAD-box helicase 47)
- SPMIP8 (sperm microtubule inner protein 8)
- LYST (lysosomal trafficking regulator)
- ZDHHC9 (zDHHC palmitoyltransferase 9)
- CCDC149 (coiled-coil domain containing 149)
- ARRDC4 (arrestin domain containing 4)
- OPLAH (5-oxoprolinase, ATP-hydrolysing)
- BMP2 (bone morphogenetic protein 2)
- ATF4 (activating transcription factor 4)
- PANK4 (pantothenate kinase 4 (inactive))
- GP1BA (glycoprotein Ib platelet subunit alpha)
- NOS3 (nitric oxide synthase 3)
- CCDC78 (coiled-coil domain containing 78)
- RGS7 (regulator of G protein signaling 7)
- SAXO4 (stabilizer of axonemal microtubules 4)
- EPHA3 (EPH receptor A3)
- LRRC7 (leucine rich repeat containing 7)
- UBE3D (ubiquitin protein ligase E3D)
- TIMM29 (translocase of inner mitochondrial membrane 29)
- YARS1 (tyrosyl-tRNA synthetase 1)
- FBP1 (fructose-bisphosphatase 1)
- SEC14L4 (SEC14 like lipid binding 4)
- GFRA1 (GDNF family receptor alpha 1)
- PIAS4 (protein inhibitor of activated STAT 4)
- NEDD9 (neural precursor cell expressed, developmentally down-regulated 9)
- ZNF92 (zinc finger protein 92)
- NEK7 (NIMA related kinase 7)
- IFIH1 (interferon induced with helicase C domain 1)
- ASB18 (ankyrin repeat and SOCS box containing 18)
- TGFB3 (transforming growth factor beta 3)
- MOV10L1 (Mov10 like RNA helicase 1)
- BRINP3 (BMP/retinoic acid inducible neural specific 3)
- ATOH7 (atonal bHLH transcription factor 7)
- CACNB3 (calcium voltage-gated channel auxiliary subunit beta 3)
- SCNN1B (sodium channel epithelial 1 subunit beta)
- KCNIP1 (potassium voltage-gated channel interacting protein 1)
- ADTRP (androgen dependent TFPI regulating protein)
- SYNPO2L (synaptopodin 2 like)
- THUMPD1 (THUMP domain 1 NAT10 acetyltransferase adaptor)
- EIF4E1B (eukaryotic translation initiation factor 4E family member 1B)
- ERAS (ES cell expressed Ras)
- PLCB1 (phospholipase C beta 1)
- CYP11A1 (cytochrome P450 family 11 subfamily A member 1)
- ALDH2 (aldehyde dehydrogenase 2 family member)
- CTR9 (CTR9 component of Paf1/RNA polymerase II complex)
- ABI3 (ABI family member 3)
- GNG8 (G protein subunit gamma 8)
- DLK1 (delta like non-canonical Notch ligand 1)
- NRGN (neurogranin)
- COL17A1 (collagen type XVII alpha 1 chain)
- NRIP2 (nuclear receptor interacting protein 2)
- SPATA22 (spermatogenesis associated 22)
- C10orf90 (chromosome 10 open reading frame 90)
- LRRC38 (leucine rich repeat containing 38)
- CCN3 (cellular communication network factor 3)
- TMIGD2 (transmembrane and immunoglobulin domain containing 2)
- ANKRD7 (ankyrin repeat domain 7)
- EPOP (elongin BC and polycomb repressive complex 2 associated protein)
- ZNF804B (zinc finger protein 804B)
- OVCH1 (ovochymase 1)
- ACOT12 (acyl-CoA thioesterase 12)
- NLRP14 (NLR family pyrin domain containing 14)
- PYROXD1 (pyridine nucleotide-disulphide oxidoreductase domain 1)
- SORBS2 (sorbin and SH3 domain containing 2)
- TRIM36 (tripartite motif containing 36)
- GGACT (gamma-glutamylamine cyclotransferase)
- CDC73 (cell division cycle 73)
- UGGT1 (UDP-glucose glycoprotein glucosyltransferase 1)
- PLS3 (plastin 3)
- DNAJA4 (DnaJ heat shock protein family (Hsp40) member A4)
- WARS1 (tryptophanyl-tRNA synthetase 1)
- HTR3A (5-hydroxytryptamine receptor 3A)
- SNRK (SNF related kinase)
- PDGFD (platelet derived growth factor D)
- MAPT (microtubule associated protein tau)
- PCMTD1 (protein-L-isoaspartate (D-aspartate) O-methyltransferase domain containing 1)
- PYCR1 (pyrroline-5-carboxylate reductase 1)
- GMEB2 (glucocorticoid modulatory element binding protein 2)
- TAF1D (TATA-box binding protein associated factor, RNA polymerase I subunit D)
- PHGDH (phosphoglycerate dehydrogenase)
- SHC2 (SHC adaptor protein 2)
- NPPC (natriuretic peptide C)
- BATF2 (basic leucine zipper ATF-like transcription factor 2)
- PARD3 (par-3 family cell polarity regulator)
- MED7 (mediator complex subunit 7)
- CCDC47 (coiled-coil domain containing 47)
- COQ2 (coenzyme Q2, polyprenyltransferase)
- VEGFA (vascular endothelial growth factor A)
- HNRNPA0 (heterogeneous nuclear ribonucleoprotein A0)
- FGFBP3 (fibroblast growth factor binding protein 3)
- DHRSX (dehydrogenase/reductase X-linked)
- GARS1 (glycyl-tRNA synthetase 1)
- ANK3 (ankyrin 3)
- CEP162 (centrosomal protein 162)
- KCNV2 (potassium voltage-gated channel modifier subfamily V member 2)
- STX1B (syntaxin 1B)
- TPRA1 (transmembrane protein adipocyte associated 1)
- CSTF3 (cleavage stimulation factor subunit 3)
- EFEMP2 (EGF-like fibulin extracellular matrix protein 2)
- ATF7IP2 (activating transcription factor 7 interacting protein 2)
- OAZ1 (ornithine decarboxylase antizyme 1)
- NTF4 (neurotrophin 4)
- BLCAP (BLCAP apoptosis inducing factor)
- POLR3GL (RNA polymerase III subunit GL)
- EIF1 (eukaryotic translation initiation factor 1)
- PDZRN3 (PDZ domain containing ring finger 3)
- VWC2 (von Willebrand factor C domain containing 2)
- IL13RA1 (interleukin 13 receptor subunit alpha 1)
- PCK2 (phosphoenolpyruvate carboxykinase 2, mitochondrial)
- LEPROTL1 (leptin receptor overlapping transcript like 1)
- CBFB (core-binding factor subunit beta)
- MTHFD1 (methylenetetrahydrofolate dehydrogenase, cyclohydrolase and formyltetrahydrofolate synthetase 1)
- PCNX1 (pecanex 1)
- HIPK1 (homeodomain interacting protein kinase 1)
- ZNF853 (zinc finger protein 853)
- L3MBTL1 (L3MBTL histone methyl-lysine binding protein 1)
- RCOR1 (REST corepressor 1)
- CFAP43 (cilia and flagella associated protein 43)
- PLPPR5 (phospholipid phosphatase related 5)
- TRIP10 (thyroid hormone receptor interactor 10)
- BOP1 (BOP1 ribosomal biogenesis factor)
- SLC29A3 (solute carrier family 29 member 3)
- LEAP2 (liver enriched antimicrobial peptide 2)
- SLIT1 (slit guidance ligand 1)
- NFIB (nuclear factor I B)
- SEM1 (SEM1 26S proteasome subunit)
- NEDD4 (NEDD4 E3 ubiquitin protein ligase)
- COL4A1 (collagen type IV alpha 1 chain)
- ZNF600 (zinc finger protein 600)
